# CPC013 MCF7 24H-s1216-10.0

Organism: Homo sapiens
Source: Enrichr library LINCS L1000 Chem Pert
Set type: genes differentially expressed after treatment with a drug or compound
Resource: https://clue.io/

Up-regulated or higher (120):
ABCC3 ABCC6 ABCF2 AGER ALDH3A2 AP2B1 APOA1 APOBEC3A ARHGAP19 ARHGAP22 ARHGDIA ASAP2 ATP6V0A2 ATP6V0C BAHCC1 BBIP1 BCL6 BICD2 BTBD7 CAD CARD8 CCL17 CD3E CNPPD1 COPS8
CPNE6 CTBP2 CTNNA1 CTRB2 CYP1A2 CYP2E1 DICER1 DLGAP1 DTNA DTX2 DUSP26 FAM234B GJD2 GSTK1 HAVCR1 HBB HIC2 HSPG2 HTR3A HUS1 ID4 IFNW1 IL22RA1 IL27RA INPP5B
INPP5D IQCH ITGB4 KAT7 KCNJ3 KDM4A KIF22 KLK13 KNL1 LAG3 LDB3 LINC00574 LPCAT4 MAB21L1 MAPRE3 MPP3 MRPL24 MTCL1 NEU2 NPAS1 NPAS2 NPHS1 NPHS2 NPR2 NPR3
NR0B1 NR3C1 NR3C2 NRP1 NTRK3 OR1D2 OR2J3 P2RY2 PBX1 PIP4K2A PLCE1 PLEKHH3 PMEPA1 PNLIPRP2 PNOC PPAN PPID PPP2R5D PPP6R1 PRAMEF11 PRDM5 PRDM9 PRPF18 PRPSAP2 PRY
PTMA PTPN13 PTPRC RACGAP1 RADX RFX7 SEC63 SYNRG TAF1D TAF6 TBXA2R TCF12 TEAD3 TM4SF1 TMEM62 UNC93B1 WFDC8 ZBTB24 ZFAND5 ZNF10

Down-regulated or lower (146):
- CCNT2 (cyclin T2)
- SMNDC1 (survival motor neuron domain containing 1)
- ATP6V1D (ATPase H+ transporting V1 subunit D)
- ARIH2 (ariadne RBR E3 ubiquitin protein ligase 2)
- HROB (homologous recombination factor with OB-fold)
- FBXO11 (F-box protein 11)
- CENPN (centromere protein N)
- GGA1 (golgi associated, gamma adaptin ear containing, ARF binding protein 1)
- SPAG7 (sperm associated antigen 7)
- DSP (desmoplakin)
- CARMIL1 (capping protein regulator and myosin 1 linker 1)
- FGFR2 (fibroblast growth factor receptor 2)
- HFE (homeostatic iron regulator)
- INPP1 (inositol polyphosphate-1-phosphatase)
- CHD3 (chromodomain helicase DNA binding protein 3)
- CD4 (CD4 molecule)
- ADAM10 (ADAM metallopeptidase domain 10)
- HOXA10 (homeobox A10)
- PARP1 (poly(ADP-ribose) polymerase 1)
- NUSAP1 (nucleolar and spindle associated protein 1)
- AGRP (agouti related neuropeptide)
- ARRB2 (arrestin beta 2)
- DUS1L (dihydrouridine synthase 1 like)
- ANKRD36BP2 (ankyrin repeat domain 36B pseudogene 2)
- PAK6 (p21 (RAC1) activated kinase 6)
- ANXA11 (annexin A11)
- APOC1 (apolipoprotein C1)
- RAB3GAP1 (RAB3 GTPase activating protein catalytic subunit 1)
- JADE2 (jade family PHD finger 2)
- GPR37L1 (G protein-coupled receptor 37 like 1)
- CISD1 (CDGSH iron sulfur domain 1)
- PPAT (phosphoribosyl pyrophosphate amidotransferase)
- MYL9 (myosin light chain 9)
- CNTLN (centlein)
- ELF5 (E74 like ETS transcription factor 5)
- GPR161 (G protein-coupled receptor 161)
- GTF3C2 (general transcription factor IIIC subunit 2)
- CALCA (calcitonin related polypeptide alpha)
- GJB1 (gap junction protein beta 1)
- CD6 (CD6 molecule)
- CALCRL (calcitonin receptor like receptor)
- ALDOC (aldolase, fructose-bisphosphate C)
- ADCK2 (aarF domain containing kinase 2)
- NUP93 (nucleoporin 93)
- EML3 (EMAP like 3)
- METRN (meteorin, glial cell differentiation regulator)
- MAP2K5 (mitogen-activated protein kinase kinase 5)
- ADH5 (alcohol dehydrogenase 5 (class III), chi polypeptide)
- DNAH3 (dynein axonemal heavy chain 3)
- OXA1L (OXA1L mitochondrial inner membrane insertase)
- ARHGAP28 (Rho GTPase activating protein 28)
- ASMT (acetylserotonin O-methyltransferase)
- ABO (ABO, alpha 1-3-N-acetylgalactosaminyltransferase and alpha 1-3-galactosyltransferase)
- DEGS1 (delta 4-desaturase, sphingolipid 1)
- MNAT1 (MNAT1 component of CDK activating kinase)
- PRB1 (proline rich protein BstNI subfamily 1)
- TFDP1 (transcription factor Dp-1)
- ASB1 (ankyrin repeat and SOCS box containing 1)
- BIN3-IT1 (BIN3 intronic transcript 1)
- CD86 (CD86 molecule)
- CAT (catalase)
- HIKESHI (heat shock protein nuclear import factor hikeshi)
- SKIC2 (SKI2 subunit of superkiller complex)
- HADHB (hydroxyacyl-CoA dehydrogenase trifunctional multienzyme complex subunit beta)
- CXCR4 (C-X-C motif chemokine receptor 4)
- STAT5B (signal transducer and activator of transcription 5B)
- USP14 (ubiquitin specific peptidase 14)
- SLC25A14 (solute carrier family 25 member 14)
- DNAJA3 (DnaJ heat shock protein family (Hsp40) member A3)
- CENPM (centromere protein M)
- PSMB10 (proteasome 20S subunit beta 10)
- P2RY13 (purinergic receptor P2Y13)
- CSN3 (casein kappa)
- KAT6A (lysine acetyltransferase 6A)
- TMCO1 (transmembrane and coiled-coil domains 1)
- ICAM3 (intercellular adhesion molecule 3)
- BSPRY (B-box and SPRY domain containing)
- COPZ2 (coat protein complex I subunit zeta 2)
- GPX7 (glutathione peroxidase 7)
- HAND2 (heart and neural crest derivatives expressed 2)
- TMEM97 (transmembrane protein 97)
- ARHGAP25 (Rho GTPase activating protein 25)
- CNTN5 (contactin 5)
- CD33 (CD33 molecule)
- PHGDH (phosphoglycerate dehydrogenase)
- CENPC (centromere protein C)
- NPEPL1 (aminopeptidase like 1)
- KIF14 (kinesin family member 14)
- HEBP1 (heme binding protein 1)
- ARHGAP32 (Rho GTPase activating protein 32)
- TBP (TATA-box binding protein)
- GRB10 (growth factor receptor bound protein 10)
- DDX19A (DEAD-box helicase 19A)
- FKBP4 (FKBP prolyl isomerase 4)
- ZNF586 (zinc finger protein 586)
- PSMD2 (proteasome 26S subunit ubiquitin receptor, non-ATPase 2)
- ANPEP (alanyl aminopeptidase, membrane)
- ERAP1 (endoplasmic reticulum aminopeptidase 1)
- ASIC2 (acid sensing ion channel subunit 2)
- ARAP2 (ArfGAP with RhoGAP domain, ankyrin repeat and PH domain 2)
- HLF (HLF transcription factor, PAR bZIP family member)
- ATP2C1 (ATPase secretory pathway Ca2+ transporting 1)
- CD180 (CD180 molecule)
- CLCN7 (Cl-/H+ antiporter 7)
- JMJD6 (jumonji domain containing 6, arginine demethylase and lysine hydroxylase)
- FBRS (fibrosin)
- DNAJC4 (DnaJ heat shock protein family (Hsp40) member C4)
- CD84 (CD84 molecule)
- DBR1 (debranching RNA lariats 1)
- CD3G (CD3 gamma subunit of T-cell receptor complex)
- ARHGEF3 (Rho guanine nucleotide exchange factor 3)
- CALM1 (calmodulin 1)
- CASP3 (caspase 3)
- HLTF (helicase like transcription factor)
- SQOR (sulfide quinone oxidoreductase)
- ABLIM1 (actin binding LIM protein 1)
- GFER (growth factor, augmenter of liver regeneration)
- FGF20 (fibroblast growth factor 20)
- ACAT1 (acetyl-CoA acetyltransferase 1)
- KLHL21 (kelch like family member 21)
- HEMK1 (HemK methyltransferase 1, mitochondrial release factors N(5)-glutamine)
- ARG2 (arginase 2)
- CNTN2 (contactin 2)
- CNOT4 (CCR4-NOT transcription complex subunit 4)
- NNT (nicotinamide nucleotide transhydrogenase)
- CCNL1 (cyclin L1)
- AJAP1 (adherens junctions associated protein 1)
- CCHCR1 (coiled-coil alpha-helical rod protein 1)
- FTCD (formimidoyltransferase cyclodeaminase)
- ANXA5 (annexin A5)
- LIPA (lipase A, lysosomal acid type)
- AIPL1 (AIP like 1 HSP90 co-chaperone)
- CYP27B1 (cytochrome P450 family 27 subfamily B member 1)
- IL1A (interleukin 1 alpha)
- EEF1D (eukaryotic translation elongation factor 1 delta)
- CDK9 (cyclin dependent kinase 9)
- CNIH1 (cornichon family member 1)
- MOG (myelin oligodendrocyte glycoprotein)
- ARID5B (AT-rich interaction domain 5B)
- ACRV1 (acrosomal vesicle protein 1)
- CEP83 (centrosomal protein 83)
- FUBP1 (far upstream element binding protein 1)
- CA12 (carbonic anhydrase 12)
- GALNT2 (polypeptide N-acetylgalactosaminyltransferase 2)
- HSPH1 (heat shock protein family H (Hsp110) member 1)
- CCT8 (chaperonin containing TCP1 subunit 8)
